Sulfatinib_MIA PaCa-2
Homo sapiens, Harmonizome dataset Tahoe Therapeutics Tahoe 100M Perturbation Atlas

Sulfatinib perturbation in MIA PaCa-2 cell line (Tahoe Therapeutics)

Set type: drug perturbation
Association: gene-drug perturbation associations by differential expression of gene following drug perturbation
Measurement: gene expression by RNA-seq

Increased expression (100):
- HSPA5 (heat shock protein family A (Hsp70) member 5)
- HSP90B1 (heat shock protein 90 beta family member 1)
- TXNRD1 (thioredoxin reductase 1)
- NPM1 (nucleophosmin 1)
- GARS1 (glycyl-tRNA synthetase 1)
- ERRFI1 (ERBB receptor feedback inhibitor 1)
- SPAG9 (sperm associated antigen 9)
- KDM3A (lysine demethylase 3A)
- CANX (calnexin)
- OGA (O-GlcNAcase)
- RTN4 (reticulon 4)
- NUP58 (nucleoporin 58)
- PUM2 (pumilio RNA binding family member 2)
- PPP2R2A (protein phosphatase 2 regulatory subunit Balpha)
- ERO1A (endoplasmic reticulum oxidoreductase 1 alpha)
- DYNC1H1 (dynein cytoplasmic 1 heavy chain 1)
- EZR (ezrin)
- HNRNPA2B1 (heterogeneous nuclear ribonucleoprotein A2/B1)
- RBM39 (RNA binding motif protein 39)
- TRA2A (transformer 2 alpha homolog)
- JMJD1C (jumonji domain containing 1C)
- UAP1 (UDP-N-acetylglucosamine pyrophosphorylase 1)
- AHNAK (AHNAK nucleoprotein)
- ITGB1 (integrin subunit beta 1)
- ANKRD11 (ankyrin repeat domain 11)
- HOOK2 (hook microtubule tethering protein 2)
- TOP1 (DNA topoisomerase I)
- ADAM17 (ADAM metallopeptidase domain 17)
- HSPA9 (heat shock protein family A (Hsp70) member 9)
- MARCHF6 (membrane associated ring-CH-type finger 6)
- UBR5 (ubiquitin protein ligase E3 component n-recognin 5)
- HSP90AB1 (heat shock protein 90 alpha family class B member 1)
- CENPF (centromere protein F)
- ECT2 (epithelial cell transforming 2)
- ANLN (anillin, actin binding protein)
- NAMPT (nicotinamide phosphoribosyltransferase)
- TFRC (transferrin receptor)
- USP9X (ubiquitin specific peptidase 9 X-linked)
- CKAP5 (cytoskeleton associated protein 5)
- RNF145 (ring finger protein 145)
- WDR43 (WD repeat domain 43)
- PRKDC (protein kinase, DNA-activated, catalytic subunit)
- PDIA6 (protein disulfide isomerase family A member 6)
- MATR3 (matrin 3)
- DHX15 (DEAH-box helicase 15)
- DYRK1A (dual specificity tyrosine phosphorylation regulated kinase 1A)
- TRA2B (transformer 2 beta homolog)
- ZFAND3 (zinc finger AN1-type containing 3)
- CNOT1 (CCR4-NOT transcription complex subunit 1)
- AP2B1 (adaptor related protein complex 2 subunit beta 1)
- QKI (QKI, KH domain containing RNA binding)
- MAP1LC3B (microtubule associated protein 1 light chain 3 beta)
- OGT (O-linked N-acetylglucosamine (GlcNAc) transferase)
- IARS1 (isoleucyl-tRNA synthetase 1)
- UBR4 (ubiquitin protein ligase E3 component n-recognin 4)
- WAC (WW domain containing adaptor with coiled-coil)
- FNIP1 (folliculin interacting protein 1)
- ADAM9 (ADAM metallopeptidase domain 9)
- FAR1 (fatty acyl-CoA reductase 1)
- TFG (trafficking from ER to golgi regulator)
- CLTC (clathrin heavy chain)
- SYNCRIP (synaptotagmin binding cytoplasmic RNA interacting protein)
- SBF2 (SET binding factor 2)
- CDC73 (cell division cycle 73)
- YWHAE (tyrosine 3-monooxygenase/tryptophan 5-monooxygenase activation protein epsilon)
- RLF (RLF zinc finger)
- NBAS (NBAS subunit of NRZ tethering complex)
- FOXJ3 (forkhead box J3)
- TMEM41B (transmembrane protein 41B)
- ANXA1 (annexin A1)
- EEF1A1 (eukaryotic translation elongation factor 1 alpha 1)
- WDR26 (WD repeat domain 26)
- TOP2A (DNA topoisomerase II alpha)
- WDR45B (WD repeat domain 45B)
- ARL6IP1 (ARL6 interacting reticulophagy regulator 1)
- CUL3 (cullin 3)
- BIRC6 (baculoviral IAP repeat containing 6)
- NCKAP1 (NCK associated protein 1)
- PPP6R3 (protein phosphatase 6 regulatory subunit 3)
- POLR2A (RNA polymerase II subunit A)
- TNPO1 (transportin 1)
- TRIP12 (thyroid hormone receptor interactor 12)
- SFPQ (splicing factor proline and glutamine rich)
- RBM33 (RNA binding motif protein 33)
- YWHAG (tyrosine 3-monooxygenase/tryptophan 5-monooxygenase activation protein gamma)
- ZFC3H1 (zinc finger C3H1-type containing)
- BTAF1 (B-TFIID TATA-box binding protein associated factor 1)
- LUC7L2 (LUC7 like 2, pre-mRNA splicing factor)
- PUM1 (pumilio RNA binding family member 1)
- MEMO1 (mediator of cell motility 1)
- ZNF292 (zinc finger protein 292)
- NUP153 (nucleoporin 153)
- UBQLN1 (ubiquilin 1)
- TNFRSF10B (TNF receptor superfamily member 10b)
- ARRDC3 (arrestin domain containing 3)
- XPO1 (exportin 1)
- PTBP2 (polypyrimidine tract binding protein 2)
- TSC22D2 (TSC22 domain family member 2)
- EZH2 (enhancer of zeste 2 polycomb repressive complex 2 subunit)
- SEC63 (SEC63 protein translocation regulator)

Decreased expression (100):
VIM, MT2A, GAPDH, TP63, TMSB10, PSD3, CD44, SEMA3A, NFAT5, PTMA, IMMP2L, HLA-B, SERPINE1, ZDHHC14, CADM2, RASSF8, RPS19, POTEF, EIF2AK2, MT1E, FTL, SERPINA3, RPL12, SEMA3C, RPS8,
TSC22D1, IFI6, EHBP1, DPYD, IL1RAPL1, RNF213, CFAP299, RPL36, RPS6, RIGI, TNS3, WARS1, HMGA1, DST, ZFP36L1, RPS12, DDX60L, RUNX1, IFITM1, RPL23, STAT1, PARP14, HLA-A, PDE10A, SP100,
DNER, HSP90AA1, TMSB4X, PLSCR1, RPL35A, B2M, NPAS2, RPL31, EGR1, RPL35, IFIT2, RAD51B, ZMYND8, RPL37A, RPLP2, MT1X, BIRC3, RPLP1, TGM2, EPHA4, RPL37, RPL28, ECE1, KTN1, COL5A2,
ACTG1, HDAC9, RPS27, CMIP, RPL26, IFIH1, ANGPTL4, RPL19, S100A9, PLEKHA4, SRGN, PMP22, FTH1, WWTR1, TANC2, RPS23, RPL8, DLG1, ISG15, PHLDA1, ARL4C, RPS29, PFN1, PRELID2, RPS14
